Organism: Homo sapiens
Source: Enrichr library L1000 Kinase and GPCR Perturbations
Set type: genes differentially expressed after knockdown, knockout, mutation or overexpression of the named gene
Resource: https://clue.io/

Up-regulated or higher (300):
AANAT, ABHD8, ABL2, ACKR1, ACTL7B, ADAM22, ADRA2C, AGO4, AGRP, AKAP3, AKIP1, ALKBH1, ALPL, AMBRA1, AMELX, AP2A2, AP5Z1, ARL3, ASCL1, ATF7, B4GALT1, B9D1, BAK1, BBIP1, BBS10,
BBS9, BPESC1, BTG4, C5AR2, CABP2, CACFD1, CADPS, CBX5, CBX8, CCDC22, CCDC28B, CCDC82, CCT8L2, CDC14A, CDH20, CDHR5, CDKN2D, CEACAM4, CELF1, CEP104, CES1P1, CFAP43, CFAP46, CHST8, CIRBP,
CLBA1, CLCN5, COL19A1, COL4A3, COPS3, CR1, CREBZF, CRYBB2P1, CT55, CTAGE1, CUL3, DCAF8, DCAKD, DDO, DDX51, DDX56, DENND1B, DHPS, DLGAP2, DNAH9, DNAJC16, DRC3, DUS2, DYRK1B, EDN2,
EIF3D, EIF3G, EPOR, ERAP1, ESRRB, EVI5, EXTL1, EZH1, F2RL3, FAM182B, FAM186A, FARP2, FBXL18, FBXL8, FKBP4, FKRP, FLII, FLJ11710, FLJ22184, FN3K, FOXC2, FPGT, FRAT1, GAGE1, GALT,
GAPDHS, GCDH, GPATCH8, GPKOW, GPR32, GPR50, GRK1, GRK3, GTF2F1, GTPBP10, H2AC15, H4C13, H4C7, HDAC6, HEXA-AS1, HIF1AN, HIPK3, HLA-DRB6, HOXA2, HRC, IFT27, IFT38, IGBP1, INTS9, IQCE,
IQCH, IRAK4, KAT2A, KCNH4, KCNJ13, KEAP1, KIF17, KIF25-AS1, KPNA5, KRT18, LDLR, LIM2, LINC00339, LINC01587, LOC100130741, LOC100131298, LOC100287590, LPL, LRP1B, LRRC23, MAGIX, MAP3K14, MAP3K6, MAPK11, MAPK14,
MAPRE3, MBL1P, MCF2L2, MELK, MERTK, MIA2, MICALL1, MOCS3, MTO1, MTOR, MYCNOS, MYLK3, MYT1, NAA11, NAA60, NBR1, NCLN, NDUFAF5, NFYC, NHLRC2, NLE1, NR5A1, NUBP1, NUDT13, NUDT2,
OGA, OPRL1, OR2J2, OR7E24, OTULINL, PACRG, PAFAH2, PCDHA3, PEX10, PEX12, PEX16, PEX5, PGR, PHYHIP, PIAS2, PIGB, PIK3R4, PIWIL2, PKDREJ, PLP2, PLPPR2, PNPO, POU3F1, PRDM11, PRDM12,
PRR14, PRSS12, PTCRA, R3HCC1L, RAB9BP1, RABEP2, RAD51D, RAG2, RARA, RASSF4, RBFA, RBMXL2, RGS11, RNF14, RNF32, RNF40, RNGTT, RPA4, RPS2P45, RPS6, RRM2, RRP8, RXFP3, SAFB, SARDH,
SCARB1, SCLY, SCTR, SEMA7A, SETBP1, SIGLEC7, SIRT3, SIRT6, SIX6, SLC22A13, SLC25A44, SLC5A12, SLC66A3, SLCO5A1, SMIM8, SNTG2, SNX29, SOAT2, SOCS1, SORBS1, SORCS3, SOX30, SP3P, SPATA6L, SPTLC2,
STRAP, SULT1A2, SYNE2, TBC1D22B, TBPL1, TBX19, TBX2, TCF7, TCP10L3, TECPR2, TFE3, TGFBR1, THAP9, THTPA, TLR4, TLX2, TMEM156, TMEM8B, TMOD2, TNFRSF4, TRAPPC9, TREH, TRIB3, TRIM68, TRPC5,
TTI2, TTLL3, TTTY15, TTTY2, UNC119, UNKL, USP6NL, UST, VPS16, VPS33A, WDR13, WDR25, WDR5B, XYLB, ZC2HC1C, ZFHX2, ZFY, ZIC4, ZMAT5, ZNF132, ZNF157, ZNF205-AS1, ZNF292, ZNF688, ZNF696

Down-regulated or lower (300):
AAK1, AAMP, ACKR2, ADAM18, ADAMTS7, ADRB1, AGFG2, ALX4, AMELY, ANGPT4, ANKRD26, AOC2, ARHGAP28, ASCL3, ATAD5, B3GALT5, BMP8B, BPY2, BRAF, BRD7P3, BRF1, BTBD7, BTN2A3P, C13ORF41, C3orf36,
CABP5, CACNA1I, CACNG5, CALM2, CCDC93, CDC25C, CDK13, CDKL2, CDKL5, CDX4, CENPI, CENPO, CEP41, CHD7, CNGB3, COLQ, CRCP, CRHR1, CRYGA, CYP2U1, DCAF13, DDR1-DT, DGCR11, DHRS7, DLX6,
DNAH2, DNAJC8, DOC2B, DPY19L1, DPY19L1P1, DSCR4, DSTNP2, DYRK2, EEF1G, EFR3B, EGR1, EHMT2, ENTPD2, ERBB2, EXOSC1, EXT1, FAM174C, FANCA, FBXW10B, FFAR3, FGF16, FGF22, FGF23, FMO6P, FOXE3,
FOXL1, FOXN2, FRS3, GAB1, GAD2, GADD45A, GCN1, GEMIN7, GGTLC2, GIPR, GLP1R, GLRA1, GNAT1, GNRH2, GP6, GPATCH4, GPR75, GRK4, GRM1, GRM8, GTSE1, GUK1, H2AC4, H2BC15, H3C6,
HCG9, HFE, HGFAC, HLA-DOA, HMGXB3, HOXA3, HOXD3, HTR1D, HTR4, IGHG1, IL12A, IL3, INO80D, KATNBL1, KCNC2, KCNK13, KCNQ3, KIF5A, KIR2DL2, KIR2DL3, KISS1, KLF8, KLHL35, KPLCE, KRT36,
KRT37, KSR1, LIMK1, LOC100130331, LOC100134713, LOC100288594, LOC400084, LOC440792, LOC51145, LOC729164, LONRF3, MAG, MAGEC2, MALT1, MAS1, MAST1, METTL5, MGAT3, MGAT4A, MIR600HG, MLL4, MS4A5, MSR1, MTMR10, MTNR1B,
MTUS2, MYO3A, NCAPH2, NCR2, NDOR1, NENF, NEUROD2, NEUROD6, NOP14-AS1, NOS1, NOX3, NPY2R, NR2E3, NSD3, NSDHL, NUP188, NYX, OCLM, OCM2, ODAD2, OR12D2, OR1A1, OR1F2P, OR2H1, OR2S2,
OR7A17, OR7C1, OTUD7B, P2RX2, P2RY6, PACC1, PART1, PAX4, PDE1C, PDE4D, PFDN1, PGM5, PHLDB1, PITPNM3, PKP3, PLA2G2F, PLAAT2, PLK1, PLPBP, POFUT2, POLG, POU2F2, PPARD, PPP1R2C, PPP1R37,
PRDM4, PRELID3A, PREX2, PRICKLE3, PRKCG, PTBP3, PTGDR, PVT1, PYGO1, QTMAN, RAB27A, RAD51, RBMY2FP, RDH8, RFPL2, RFPL3, RGR, RHO, ROBO4, RPA1, RPGRIP1, RPL30, RPL37, RPL6, RPL7A,
RPL9, RPLP1, RPS10, RPS18, RPS24, RPS27, RPS29, RPS3A, RPS4X, RSU1, RTEL1, SACK1E, SCAND2P, SCN2B, SELL, SHH, SKIL, SLC17A9, SLC19A4P, SLC5A4, SLC5A7, SLC7A4, SLIT3, SND1-IT1, SPAM1,
STK38, STRN, TAF1, TAP2, TAS2R4, TAS2R7, TBL1Y, TBX6, TCP10L, TEX13A, TGFBRAP1, TLN2, TMEM209, TMEM242, TMEM62, TNIP3, TONSL, TPT1, TRAV8-3, TRBV10-2, TRIM48, TRMU, TROAP, TRPC3, TTC22,
TUBA1B, TUBA1C, ULK4, URB1, USP22, VAC14, VAPB, VPS53, WASHC4, WNT8B, XCR1, YWHAH-AS1, ZBTB7B, ZC3H7B, ZFX, ZKSCAN3, ZNF133, ZNF154, ZNF335, ZNF442, ZNF460, ZNF510, ZNF550, ZNF8, ZNF813

Gene list: PTGER4 knockdown 96h HCC515
